Gene set: CPC002 HCC515 24H-kenpaullone-10.0
Species: Homo sapiens
Database: Enrichr library LINCS L1000 Chem Pert
Set type: genes differentially expressed after treatment with a drug or compound
Resource: https://clue.io/

Up-regulated or higher (47):
GATA2 RNH1 RAD50 GOLPH3 DEPDC5 LMX1B XBP1 C2orf68 ANK2 ZNF821 AKAP13 DNAAF2 GPR22 ZNF10 HFE KCNF1 DHDDS TAF1A CDKN2D MSX1 MEIS3P1 CBX8 SH3BP5 DRAM1 P4HA2
BANK1 BAHCC1 CENPN ANGPT2 FBN1 ARMH3 STK38 CCT8 CDC40 ARL4C ZNF83 ODR4 AMDHD2 AKR1A1 CA12 LINC00588 CYP1A2 ETS2 HEMK1 ANXA11 PGAM1 DDX19A

Down-regulated or lower (64):
- ABCD3 (ATP binding cassette subfamily D member 3)
- ABHD2 (abhydrolase domain containing 2, acylglycerol lipase)
- ACOX1 (acyl-CoA oxidase 1)
- ACSF2 (acyl-CoA synthetase family member 2)
- ADAM18 (ADAM metallopeptidase domain 18)
- ADAMTS7 (ADAM metallopeptidase with thrombospondin type 1 motif 7)
- ADRA1A (adrenoceptor alpha 1A)
- ALMS1 (ALMS1 centrosome and basal body associated protein)
- ANGEL2 (angel homolog 2)
- AP3D1 (adaptor related protein complex 3 subunit delta 1)
- APEH (acylaminoacyl-peptide hydrolase)
- APRT (adenine phosphoribosyltransferase)
- AREG (amphiregulin)
- ATP6V0A1 (ATPase H+ transporting V0 subunit a1)
- AVEN (apoptosis and caspase activation inhibitor)
- BCLAF1 (BCL2 associated transcription factor 1)
- BIRC2 (baculoviral IAP repeat containing 2)
- BLCAP (BLCAP apoptosis inducing factor)
- BTF3P11 (basic transcription factor 3 pseudogene 11)
- CALU (calumenin)
- CAPN10 (calpain 10)
- CCDC91 (coiled-coil domain containing 91)
- CNOT3 (CCR4-NOT transcription complex subunit 3)
- CNOT8 (CCR4-NOT transcription complex subunit 8)
- COL16A1 (collagen type XVI alpha 1 chain)
- COMMD4 (COMM domain containing 4)
- CRTAP (cartilage associated protein)
- CTDP1 (CTD phosphatase 1)
- CTSS (cathepsin S)
- DNMT3L (DNA methyltransferase 3 like)
- DTX2 (deltex E3 ubiquitin ligase 2)
- EGOT (eosinophil granule ontogeny transcript)
- EHD2 (EH domain containing 2)
- EID1 (EP300 interacting inhibitor of differentiation 1)
- EIF3M (eukaryotic translation initiation factor 3 subunit M)
- EPS8 (EGFR pathway substrate 8, signaling adaptor)
- FLT1 (fms related receptor tyrosine kinase 1)
- GAPDH (glyceraldehyde-3-phosphate dehydrogenase)
- GJD2 (gap junction protein delta 2)
- GNAI2 (G protein subunit alpha i2)
- HMOX1 (heme oxygenase 1)
- HOXB8 (homeobox B8)
- HUNK (hormonally up-regulated Neu-associated kinase)
- IFI44L (interferon induced protein 44 like)
- INPP4A (inositol polyphosphate-4-phosphatase type I A)
- ITGA8 (integrin subunit alpha 8)
- LARP1 (La ribonucleoprotein 1, translational regulator)
- LIG3 (DNA ligase 3)
- MAPRE3 (microtubule associated protein RP/EB family member 3)
- NENF (neudesin neurotrophic factor)
- NPBWR2 (neuropeptides B and W receptor 2)
- NPRL3 (NPR3 like, GATOR1 complex subunit)
- NR4A3 (nuclear receptor subfamily 4 group A member 3)
- PMP22 (peripheral myelin protein 22)
- POP4 (POP4 ribonuclease P/MRP subunit)
- PPIA (peptidylprolyl isomerase A)
- PPP1CA (protein phosphatase 1 catalytic subunit alpha)
- PTPN21 (protein tyrosine phosphatase non-receptor type 21)
- PUF60 (poly(U) binding splicing factor 60)
- SMYD3 (SET and MYND domain containing 3)
- TCF12 (transcription factor 12)
- TOR1A (torsin family 1 member A)
- TP53BP2 (tumor protein p53 binding protein 2)
- WASHC3 (WASH complex subunit 3)
